Organism: Homo sapiens
Source: BioGRID ORCS
Library: Human CRISPR Library v.1.1 (CRISPRn, knockout, Cas9)
Format: Pool, negative selection
Genes scored: 17995
Analysis: BAGEL
Hit criterion: Score.1 (Bayes Factor) > 0.0
Study: Behan FM (2019), PMID 30971826

Hits (949):
NPIPA5 RPL12 RPS15 SF3B6 HMGCS1 CSE1L ANAPC10 RPL6 CLP1 BANF1 PSMA2 WDR33 UBL5 UBE2I THOC2 SRP54 SNRPG SNRPF SNRPE SNRPD3 SNRPB2 PRELID3B SF3B5 SF3B3 SF3A3
SBDS RPS4X RPS28 RPS14 RPL34 RPL18A RPL15 RGPD6 RAN PSMA6 PSMA3 PRPF38A PPIAL4G POLR2B POLR2A PHF5A PHB2 SNU13 LSM3 H2BC7 H2BC3 EIF1AX DARS1 CDC27 BCL2L2-PABPN1
ATP6V0C ATP6V0D1 ORC6 NDUFC2-KCTD14 SRSF3 SPC25 PLK1 RPL8 XAB2 EFTUD2 SPC24 POLR2C MED6 MAT2A LSM7 RPS8 PRPF31 RPS19 UBA52 PSMA5 RPL11 PCYT1A RPS23 KARS1 VPS28
SF1 LSM5 XRCC6 FAM86B1 ATP6V1A AURKB RPL30 VCP RPL26 RPL13 RPL3 MAD2L1 POLD1 PRPF19 PSMA1 TUBG1 PSMD12 CCT3 RBMX WDR82 ABCE1 SNRPA1 SARS1 SAP30BP LSM2
MED11 NAMPT PKMYT1 PRMT1 SNRPD1 DTL PSMB2 RTF2 RPL10A RPS25 SUPT5H CPSF3 NOP58 BCL2L1 RPS18 FBXW11 GTF2B RPS11 WEE1 CDC7 RBM14 MED4 ISY1-RAB43 RRM1 GINS1
POLR2F PCNA GTF2E1 RPL5 PSMC4 PFDN6 HAUS3 KIF11 RANGAP1 RPS7 PLGLB2 PRELID1 GTF2E2 YJU2 BIRC5 HNRNPL RBM39 USP39 GTPBP4 RPA1 CCT8 PUF60 TICRR FBXO5 PSMD6
HINFP RPL37A NARS1 NEDD8 KIF23 ELL CDC16 AP2M1 HNRNPK VPS25 NUDT21 RNF20 DDX56 UPF2 KIN YARS1 NSF LTO1 SRP19 INTS6 DUT BUD31 ECD RPL21 SNAP23
PRPF4 SART3 ISCU SRSF7 PPIL2 RABGGTB RPS21 RBX1 MED20 GMPS CDK1 SUPT16H RPA3 CNOT3 SNUPN NCBP2 NAPG H3C13 SEC61A1 ISY1 ERH TFIP11 EIF4A3 RHEB SCD
PHB1 COPB2 TTC27 POLR1F SKP1 ARIH1 MTBP CDK9 PAFAH1B1 INTS11 HAUS1 GINS2 POLR2H PCBP1 ERLN PRIM1 MCM2 RPL7 CDC45 RPL31 CRNKL1 BCAS2 EIF3D PDPK1 SRSF1
ACTR6 POLR2E RRN3 EEF2 CDK2 EIF3F OGT POLR2G DDX39B COPS5 CTDP1 RPAP1 AQR CIAO3 DDX20 NUTF2 EIF3B SRSF2 ANKLE2 MED31 RPS5 SDE2 MAK16 TCP1 CHEK1
GRB2 SYMPK FIP1L1 RRM2 EIF2B3 LSM4 RACK1 CHMP2A PSMB4 COPA PSMA7 TFRC CDC20 UBA1 TXNL4A RPL36 CDC73 EAPP ATP6V1E1 NAA38 RPS20 KPNB1 ACO2 PRPF38B ATP6V1B2
SOD1 DBR1 TSR2 FARSB RPS3 DDX18 FBL USP37 EIF2B4 PSMC6 RPLP0 CDC123 SS18L2 THOC7 NRF1 MCM6 SMU1 SF3A2 ATP1A1 RPL14 PSMD14 VIRMA PSMD13 PSMB1 NUP160
NAPA SF3A1 EIF2S3 LARS1 CDT1 ALG1L1P COPS2 EIF4E USP17L5 UPF1 POLR3A POLR2I SSU72 CHMP6 SACM1L CPSF2 PIK3CA NEDD1 NUP93 SNF8 CCT2 VPS35 TSG101 POLR2L IGBP1
SMC6 MFAP1 ATP6V1D ACTR10 ATXN10 SF3B2 CTCF TOPBP1 PRPF8 RUVBL2 SPDL1 LCE1E RAB10 PPP1R11 TRAPPC3 NRBP1 CHAF1B BET1 CCNK PPIE AAMP H2BC9 KRTAP4-12 UBAP1 UBE2H
KAT8 RPS12 IPO13 DHDDS CDC5L RPS16 YJU2B EIF2B2 POLE2 YRDC DONSON IK RPS9 U2AF1 STXBP3 H2BC4 SNRPD2 WDR3 SUPV3L1 TMA7 PHGR1 CKAP5 UBTF DYNC1I2 BRF2
NUP133 RBM25 SLC4A7 MTREX QARS1 CARS1 INTS9 TUT1 RUVBL1 EFL1 GNL3 RPS27A ADAR COPE CHERP SGO1 PHAX TTC1 SDAD1 MED28 EIF2S1 SLU7 RPL7L1 GRPEL1 DHX15
EIF3I PSMB7 STAMBP RPL13A CAPZB YEATS4 YAE1 NCAPH ANAPC1 KRTAP5-7 DDX47 MED17 YBX1 RFC5 SKIC8 CENPM SON POLR3B POLR2D ZMYND8 RBBP6 NSL1 CHMP3 TARS1 PRPF40A
INTS4 RBM22 PLRG1 KIF18A RPL18 RPL27 EEF1A1 DDB1 TARDBP AP2S1 HAUS7 POTEI CNOT9 WDR43 MCM7 RPL17 CWC22 ADSS2 PRKRA GTF2F2 DHX8 GINS4 RPL4 PSMD2 MCM3AP
NUF2 TRPM7 COPZ1 SCFD1 SNRNP27 NCBP1 TANGO6 RBMX2 CSNK2B UFD1 USPL1 THOC5 RPL23A ATP6AP2 SEC61G STX18 RPL27A SNRNP200 SYF2 PFDN2 CENATAC POLA2 SENP6 GPN1 SNRNP35
AHCTF1 RSL24D1 PPAN PPP1R10 U2AF2 RPS6 VARS1 CCT7 ORC1 NDC80 CCT6A H2AC14 DAD1 RPS13 CCNE1 MAX INTS2 RPL32 DHFR COX19 ENY2 PCBP2 EIF3A ERBB2 HNRNPU
RPLP2 MAP3K7 EPRS1 RAD21 MED27 KNL1 SNAPC1 TIPIN GFPT1 RDM1 DHFR2 TUBA1C HCFC1 RNF103-CHMP3 NKAP NPLOC4 DTYMK LCE1A GTF2A2 ELOB TPR RGS13 RFC4 ATP6V1G1 POLR1B
RPAP3 NSA2 TUBA1B PNPT1 KRTAP5-6 HAUS4 PSMA4 DHX9 EIF2B1 RBBP4 RPL38 HARS1 ACTL6A PTPN23 MED30 BUD23 ATP6V1H CIAPIN1 ANAPC4 MED18 ABCF1 MED14 GARS1 MLST8 FAM32A
HAUS8 UBA2 PMF1 KANSL2 SSX2 MZT1 SKA1 RAD17 GPS1 ALYREF SMNDC1 RNPS1 SBNO1 ATP6AP1 NOP16 RNF113A DEFB103A GNL2 MAGOH AKIRIN2 PAM16 SRP68 COPB1 PSMD7 PSMC3
ALG11 PTPN11 RICTOR CLNS1A CENPI EIF1 VPS4B GPKOW ORMDL3 AFG3L2 MAJIN CENPC SFPQ TCEAL9 U2SURP USP7 EMC7 PCID2 HAUS5 UBB CACTIN MED21 CDK11A PSMD1 USP5
DHX16 EIF2B5 NASP UGT1A5 HNRNPM PRC1 POLD2 SNAPC3 WDR12 H2AC20 MYC SUGT1 EIF3M SRCAP ZNG1C POLD3 DLD YWHAE UTP11 DNAJB6 CDC37 RAB7A INTS7 MPHOSPH10 TCF7L2
FAM133A IQCB1 CHAF1A SNRNP70 EIF3CL H2BC15 DHX37 RACGAP1 SNX6 RAD51 NIP7 MED7 HTATSF1 PPP3CB TMEM41B WDR75 ACTG1 IARS1 TONSL MAP2K4 SAE1 RIOK1 MDN1 RPL23 EXOSC9
PCMTD2 DEFB129 WDR70 RPS24 LONP1 GPN2 RAC1 DYNC1H1 PPP1R7 RPF2 HMGCR RARS1 UBE2L3 RNGTT HEATR1 RPSA NUP88 WARS1 FKBP1A ATR ESS2 ANAPC5 H2AC17 MASTL ATP6V0B
NAA15 DNAJA3 NACA BRD4 KRTAP5-10 ESPL1 CENPE H2BC11 IFNA5 EIF5 RRP1 TOMM40 RPL35 PDAP1 NAA10 PISD SLC9B1 RFC1 SMC4 RNMT PMPCA NCAPH2 NVL ARCN1 NUBP1
729574 DNTTIP2 DGCR8 CCNA2 EIF2S2 PSMC1 DNAJC17 CT83 TOP1 RPAP2 RPL35A VPS16 CLSPN YKT6 CPSF4 SRRT POLR3F PGGT1B DDX10 GPN3 H3C14 YTHDC1 MRPS14 PDCD7 RBM8A
GBF1 BUB3 LSM6 VPS50 TRAPPC8 CCT5 MRPS10 PTMA LIN52 MTOR INTS8 GTF2H2 SKA2 KRR1 ATP5MJ CCT4 NUP62 RPS15A IFNA4 TCOF1 COPS8 DUXA NUP107 DDX46 DAP3
DENR TNPO3 SPDYE1 SLBP TBCA FCF1 TRMT112 SART1 TRIM49D1 LIAS CTNNBL1 WDR46 POLR1H SNIP1 HAUS2 RMP64 SMARCB1 ISCA1 GTF2H2C EIF5B HNRNPC EEF1B2 EXOSC3 TPT1 CFLAR
POMP DCTN6 MCM4 FAM133B MRPL34 NFYC PTMS ZBTB17 ZNF98 SSB BARD1 HAUS6 INTS3 ZCCHC9 SNW1 KRTAP1-3 RBMXL1 SUPT6H GEMIN5 RCC1 LIN9 SUCLA2 H2AJ EXOSC7 SELENOK
DHX38 PLA2G10 ZBTB41 GSTT2B NPAT PNISR KRTAP5-11 CDC23 NRBF2 TRRAP ATP2A2 CFAP47 NUCB2 ERCC2 DHX35 ANAPC2 RSL1D1 KRTAP4-2 SRSF10 OGDH STRAP THOC3 NUP50 TTK TRMT11
SF3B4 RPL24 EIF5A EIF3C CCNH CD9 MRPL30 NUCKS1 RPL36A AZGP1 ZNG1A RBBP5 NDE1 WDHD1 VRK1 GSK3B ACLY CFAP20 DDX52 RPLP1 COX7B IST1 POLR1C NUP98 VHL
UBE2J1 ANAPC11 RAB28 CUL3 MAPKAP1 MCM5 SRBD1 WDR5 AGR3 RAMAC ZMYM1 RPA2 CHKA ACTR2 HSPA5 PPIA GOSR2 NDUFB3 ARHGAP11B PSMB3 RANBP2 RAB18 PPWD1 OTOP1 BORA
MEPCE CYCS MED12 CINP PDRG1 SMG6 NUP214 GMNN RRP15 RCOR1 NFS1 ING3 RPL7A AARS1 BOLA3 GLRA2 XRCC5 NSMCE2 HAP1 UBE2V1 ZNF431 CNGA1 TMA16 NOL12 SKAP2
UBE2G2 ZMAT2 RINT1 SAMM50 MRPS5 H3-4 ATAD1 IPO7 TUBG2 COMMD8 C12orf75 GTF2F1 CARM1 NRDC SNRPB DKC1 CSNK2A3 ISG20L2 SPOUT1 GSPT1 CENPW PPP4C H2BC13 KIF14 ESF1
EFNB2 ADAM32 FAR2 CRIPT ERCC3 SRP9 TAF12 ELAC2 PABPN1 RBM7 UVRAG LCE2A TRA2B BRF1 ZNF484 ARGLU1 NDOR1 ITM2B RWDD4 ZNF830 JUP NOL8 NUP155 OPA1

Screen: Cell-essential genes in KYAE-1
Genes with a Scaled Bayesian Factor (BF) greater than 0 were identified as fitness genes (hits) for this cell line in this CRISPR screen. The modified BAGEL analysis computed gene-level BFs by the sgRNAs by averaging them instead of summing them. A 5% FDR threshold was used.
Cells: KYAE-1 (Esophageal Cancer Cell Line)
Setup: Timecourse, 14 Days
Phenotype: cell proliferation
